Organism: Homo sapiens
Source: Enrichr library Sciplex Drug Perturbation Signatures 2025
Set type: genes differentially expressed after treatment with a drug or compound
Resource: https://jaspar.elixir.no/

Up-regulated or higher (500):
TNFSF15 TMEM41B GLS2 TCP11L1 PPP3CA XIAP FER LGALS12 OPTN TOM1L2 TLE1 AMIGO2 ZSWIM6 CALR FXYD2 TP53I3 DPY19L1 GCNT3 APIP GABPB1 SLCO3A1 GDF15 SLC7A11 DOCK4 SEZ6L2
FBXO22 RERE ANK3 ABCC1 COL4A5 RASEF BDP1 GAB2 ANKRD33B CPLANE1 VPS41 SIDT1 MYH9 NT5C2 PER2 RIN2 FOSL2 MICAL2 PSME4 SLIT3 MTCL1 PKD1L2 CYTH3 BMERB1 ITFG1
CYFIP2 ERBIN FBXL5 ATP1B1 TNFRSF10B UBE2K TPD52L1 FN1 MAP3K14 SMAD3 CLCN7 HIP1 NR5A2 DCBLD2 BMPR1A SEC23A IGFBP4 MITF MBNL1 CXXC1 PLS3 TPRG1 TARBP1 FAM13B EPHX1
POLH TMEM106B ABCG2 SSH1 NPAS2 TFDP2 GCLM BAZ2B HSD17B12 SMOC1 HSD17B14 BAIAP2L1 ASPHD1 LHFPL2 DUSP5 CTSD LRP10 REV3L DSCAM KLHL5 LMNB2 PPP2CB ABCC2 MAP3K8 GRIN2B
FGD6 MAML3 TGFBR2 ZSWIM5 MAML2 SNX29 PSEN1 MACF1 SH3RF1 MYOF PRICKLE2 EVA1C ITGA3 SERPINE1 SERINC3 CALD1 TM7SF3 WDR25 FOXN2 ABTB2 PLXNB2 PHACTR4 PLCXD3 TJP1 SHLD2
HKDC1 HEATR5A PACS1 LGMN SLC38A1 KIAA1671 SEMA4A BPTF ABCC4 MAP2K3 BTBD10 LSAMP LDLRAD4 CCDC80 CLU ITGB5 DAPK2 SQSTM1 AHCYL2 CHKA PRSS23 PPARG XPO4 EMC3 PPP2R2D
FMNL2 UBASH3B PTBP3 TMEM135 ITGAV EIF4G3 NAV3 KIAA1217 GRAMD1A LMCD1 ARHGAP5 MEF2D GNAQ NIPAL3 AUTS2 ESYT2 TIGAR SYT1 FSTL4 PLPP1 SYTL2 VPS13C MAP7 THSD4 UTRN
PPP4R3A TSG101 CEMIP2 FBLIM1 FHL2 SEMA3C PCDHB16 RHOA SPECC1 UPF3B MKLN1 KLF7 LPIN2 BAX CBFA2T2 RARRES1 FAT3 DYNC2H1 TAOK3 MORC4 NRIP1 EML2 GPRC5A TTC7B ERRFI1
ITM2B ABHD3 HERC1 EPS8L2 ERC2 SH3PXD2A NFAT5 ANKRD13C SLC2A13 NTN4 AKR1C1 ZMAT3 CD46 MBNL2 CABLES1 ABTB3 NIBAN2 SMIM14 WWTR1 MSI2 GRAMD1B BCL2L1 NPEPPS UBE2H ATOSA
ATP2B1 ACYP2 SMYD3 RASSF3 SIRT1 PLEKHH2 CPNE8 EFNA5 SLC25A21 ASCC3 LPGAT1 ABCC3 ITGB4 MAP1B CDPF1 SLC35F3 DNMT3A PAQR5 TGFBR3 RDH10 EFR3B SULF2 CD44 S100A4 ADAM17
VCL MEGF8 TNFAIP8 KMT5B KAT6B NR4A1 TNFRSF10D TEAD1 EGLN1 TBC1D8 SPSB1 GALNT10 RASA2 ABHD2 CPA6 FAM107B ATXN2 TXNRD1 TMEM164 USP48 GRN IRAK2 TP63 FRMD3 CHORDC1
RAB3B DDB2 SIPA1L1 RASAL2 CTSL BCAT2 TSC1 PLCD3 ARHGEF28 EBF1 ADAM9 ANKS1B MUSK RAB27B KDM5B GALNT1 HMGCS1 SRPK2 USP36 PLOD2 CAMK1D CDH17 WNK1 SLC4A7 PREPL
PRAG1 ALPK2 FOSL1 TNS3 SLC27A2 LDLR FRMD5 SH3KBP1 MTCH2 PRKD2 TRIML2 PRG2 PPM1D KANK1 HIBADH NEDD9 DUSP16 DRC8 CCNY RNF213 CNTNAP3B ANKRD44 FBXL17 SCD DDX17
KIF3C AKR1B1 PTEN PLCB1 GNE AFF1 IL1R1 TBK1 SKIL PCCA CPNE4 MPP2 MPG RALGAPA1 OGA EPB41L1 RAB10 IKBIP CPPED1 TNPO3 EHBP1 CNTN1 GPCPD1 GLYAT ARL15
BRWD3 IFT81 RHPN2 BICC1 MMP24 AGO2 MGLL NFX1 SOX4 TGFBI TNPO1 NEK10 CAPN2 MTHFD1L ELL2 PTGS2 ATXN10 GATAD2B NRCAM ITGA2 SFXN1 SPINT2 PTP4A1 HIF1A TRAM1
ST3GAL5 NR3C1 SERINC5 CYB5B FHIT GTF2IRD2B LPP LRMDA ORC5 ARL4C TANC2 TMEM131 EEA1 ERCC1 ENAH BMPR2 BMPR1B CEACAM6 ARIH1 PITPNC1 PTPRM STOM PRKD1 PLPP3 SIPA1L3
EXOC6B GPX2 CTNNA2 SCAMP5 KTN1 YIPF4 VMP1 SPATA18 NAMPT SYNJ2 NCEH1 TRIO CPEB2 CYRIB DOCK5 SERPINE2 UNKL TNRC18 DENND4A ABCA1 PTPRK RHEB DST SEC62 PROCR
RPS6KC1 RUNX1 EAPP AKT3 UBE2D2 FOXO1 PKN1 ROCK2 BCL9L DRAM1 TGFB2 LURAP1L ARHGAP18 GCNT2 RNF145 NOSTRIN STAT3 NRG1 EGFR COL5A2 ECHDC1 ALDH3A1 EVI5 CTNNA1 C5AR1
COL4A6 UBAP1 MDM2 CPEB4 TNFRSF10A CNNM1 EEPD1 YBX3 METTL15 STAT6 ZBTB4 TGIF1 EPS8 CDK17 H2AC6 EPHB2 TNFRSF21 AHNAK2 SH3PXD2B SIL1 ASAP1 SMOX WBP1L ZFHX3 ANXA4
RFX7 PIKFYVE CLIP2 RRAS2 CYB5D2 TIMP1 ATAD1 PAPPA B3GALNT2 SNX13 PTPRS RND1 ACER2 RNF115 TPM4 UBE2Q2 NRP2 CLIP4 APP WWC1 ACTN1 ZZZ3 TIPARP MTDH MCFD2

Down-regulated or lower (500):
AATF, ABL1, ABR, ACACA, ACTG1, ACTN4, ADCY8, ADNP, AGAP1, AGR2, AHCTF1, AHNAK, AK1, AKAP1, AKAP12, AKAP9, AKR1B10, AKR1C2, AKR1C3, AKT2, ALDH1A1, ALDH2, ALDH3A2, ANAPC5, ANKMY2,
ANKRD17, ANP32A, ANP32B, ANXA1, ANXA2, ARFGEF1, ARHGAP11B, ARHGAP35, ARL6IP5, ARL6IP6, ASH1L, ASPM, ASXL1, ASXL2, ATAD2, ATAD5, ATE1, ATG7, ATP5F1B, ATP8B1, AURKA, BICD1, BRCA1, BRCA2, BRI3BP,
BRIP1, BSG, BTBD7, BTG1, C5, CA12, CACNA1D, CACNA2D1, CACNB2, CALU, CAMKMT, CAPNS1, CASP8AP2, CATSPERB, CBFB, CCDC57, CCND1, CCNI, CCT3, CCT4, CCT7, CDC25C, CDC27, CDK12, CENPE,
CENPF, CENPK, CENPP, CEP128, CEP152, CEP350, CLN6, CLTC, CNOT10, COA1, COPA, COX4I1, COX8A, CPT1A, CRIM1, CSDE1, CSE1L, CSGALNACT1, CSNK2A2, CSPP1, CTBP2, CTDSPL2, DAPK1, DARS1, DCAF6,
DCDC2, DENND5B, DHDDS, DHX34, DHX57, DIAPH3, DIS3L2, DLGAP3, DMXL2, DNAAF5, DNAJC5, DNM1, DNM2, DOCK1, DSCAML1, DSG2, DTL, ECPAS, EEF1D, EEF2K, EIF5AL1, ELP4, EML4, ENO1, EP300,
EPRS1, ERBB3, ERCC6L2, EXOC4, EXT1, EZH1, EZR, FAM13A, FAM168A, FANCA, FANCD2, FANCI, FARS2, FBXO17, FGA, FGB, FGG, FILIP1, FLNA, FMN1, FNBP4, FOXK1, FOXK2, FOXP1, FTH1,
FTL, FTO, FUS, FZR1, GAPDH, GCLC, GEN1, GFPT1, GINS1, GIT2, GLG1, GLIS3, GMDS, GNPDA1, GPATCH8, GPBP1, GPC6, GPHN, GPR135, GPRIN3, GSE1, H1-10, HACD2, HACD3, HDGF,
HEATR1, HECTD1, HECW1, HELLS, HM13, HNRNPC, HNRNPF, HNRNPU, HNRNPUL1, HSP90AA1, HSPB1, IARS1, IBTK, IGF2BP1, IGFBP3, IMMP2L, INTS10, IPO7, IPO9, IQGAP1, IRS2, JMJD1C, KANSL1, KCTD20, KDELR1,
KDM2A, KIF13B, KIF14, KIF21A, KIF23, KIF4A, KLF13, KMT2A, KNL1, KPNB1, KRT18, KRT7, KRT8, KRT81, LARGE1, LARP1, LASP1, LDAH, LDHA, LDLRAD3, LGR4, LLGL2, LOC112694756, LSM14A, MAP3K20,
MAP4K3, MBD5, MBTD1, MCM4, MCM8, MCU, MED13L, MELK, MGST1, MGST3, MKI67, MLEC, MLPH, MMS19, MPRIP, MRPL13, MRTFB, MTRFR, MTUS1, MUC5AC, MUC5B, MYCBP2, MYO10, MYO18A, MYO19,
MYO1D, MYO1E, MZT2A, NAA25, NAP1L1, NCAPD2, NCAPG2, NCOR1, NCOR2, NF2, NFIA, NIPSNAP1, NKTR, NLK, NOP58, NPM1, NR2F2, NSMCE2, NUBP2, NUCKS1, NUP133, NUP153, NUP155, OLA1, OSBPL8,
PABPC1, PAICS, PARD3, PCBP2, PCDH9, PDE10A, PDE3A, PDE4B, PDE4D, PDE7B, PDE8A, PDLIM5, PDS5A, PFN1, PHB2, PHF21A, PHGDH, PHIP, PIAS1, PKM, PKP4, PLCH1, PLEKHA7, PM20D1, POC1B,
POLA1, POLE, POLR1A, POTEF, PPCDC, PPP2R5E, PPP3CC, PPP6R2, PRC1, PRDX1, PRKCA, PRKDC, PRPF3, PRPF8, PRR11, PRR14L, PSD3, PSIP1, PTBP2, PTGES2, PTGR1, PTP4A2, PUM2, PUS7, RABEP1,
RAD18, RAD51B, RAI1, RAP1B, RBFOX3, RBL1, RBM14-RBM4, RBM15, RBM20, RBM26, RBMX, RNF216, RNF34, RNGTT, RPL10A, RPL14, RPL15, RPL18, RPL19, RPL23A, RPL27A, RPL28, RPL30, RPL32, RPL35,
RPL37A, RPL7A, RPL8, RPLP0, RPLP1, RPLP2, RPS11, RPS14, RPS16, RPS17, RPS2, RPS29, RPS3, RPS5, RPS6, RPS7, RPS8, RPS9, RPSA, RPTOR, RRBP1, RREB1, RRM1, RSPO3, RTN3,
S100A6, SBF2, SCAI, SEC31A, SEC63, SEPTIN6, SET, SFI1, SGO2, SH3D19, SHANK2, SHTN1, SIK3, SIN3A, SKIC3, SLC12A2, SLC1A5, SLC25A12, SLC39A11, SLC3A2, SLC45A4, SLC6A6, SLX4IP, SMARCC1, SMC4,
SMC5, SMG1, SMG6, SMIM44, SND1, SNRPB, SOS1, SPG11, SPTBN1, SPTLC2, SREBF1, SRRM1, SRSF10, SSBP4, SSR1, ST6GAL2, STIM1, STK32B, STX8, SUCLG2, SUZ12, SYNE2, SYNGR2, TACC1, TACC2,
TATDN1, TBC1D5, TBL1X, TCERG1, TCF12, TFCP2, THADA, TKT, TLK1, TM4SF1, TMCC1, TMED10, TMOD3, TMPO, TMSB10, TNFRSF1A, TNPO2, TNRC6B, TOMM20, TOP2A, TOP6BL, TOPBP1, TPD52, TPI1, TPX2,
TRA2B, TRAPPC9, TRIM28, TRMT112, TSC2, TTC28, TUBA1B, TUBA1C, TUBGCP4, TUBGCP5, TUSC3, TXNDC12, TYW1, UBA2, UBB, UBE3C, UBL4A, UBTF, UHRF2, UNC13B, URI1, USP40, USP54, USP8, UTP6,
VCAN, VIM, VPS13A, VPS37A, VPS72, WAC, WDR20, WDR62, WWOX, XRCC5, XRCC6, XRN2, YES1, YME1L1, YWHAE, YWHAQ, ZBTB38, ZCCHC10, ZCCHC7, ZFAND3, ZMYM2, ZNF148, ZNF500, ZNF609, ZNF638

Set: A549 2-METHOXYESTRADIOL 10UM 72H
